Aztreonam
Homo sapiens, Enrichr library Proteomics Drug Atlas 2023

Set type: proteins whose abundance changes after treatment with a compound
Resource: https://www.nature.com/articles/s41587-022-01539-0

Up-regulated or higher (147):
ABTB2, ACTL8, AGFG2, AHI1, AMD1, ANKRD13C, ANKRD2, ARHGEF39, ARL14EPL, ARSK, ASB1, ASPM, ATF3, ATF6, AXIN2, AZIN1, BAG4, BAIAP2, BDNF, BMPR1B, CBLL1, CCDC138, CCDC28A, CCDC73, CCM2,
CDC25A, CDC6, CDR2, CFAP97, CHAC2, CHRNA5, CMIP, COL1A1, COL2A1, COL6A3, COQ7, CTNND2, DAB2, DMTN, DNA2, DOCK11, DPH6, DUSP7, EEF1A1, EPOP, ERVMER34-1, ESPN, FAM133B, FARP1, FGB,
FIZ1, FMNL3, FN1, GABPB2, GNB5, H3C1, IER2, IKZF5, IPMK, ITGA7, ITGAM, JMJD4, JPT1, KDM4C, KLHL18, LAMTOR4, LRRC58, LSM11, LYST, MAZ, MBTD1, METTL25, MID1IP1, MIMS1, MTF1,
MTSS2, MYC, MYNN, NAGS, NAT9, NAV2, NDUFA3, NOLC1, NUFIP1, OBI1, PABPC1, PCLO, PIM1, PLK1, PPP1R3D, PRDM15, PRR3, PTPN18, PUS10, RBM3, RGN, RHBDF1, RHOD, RNF145, RPL26,
RPS26, SAMD4A, SAPCD2, SAT2, SELENOI, SKA2, SLC25A28, SLC2A3, SLC35F2, SLC39A3, SLC7A1, SNAP91, SNRPF, SP100, SPATA7, SRGAP3, STC2, SYTL3, TCEA2, TCEANC2, TIMM23, TOR1AIP2, TPM1, TRIB3, UBE2S,
UCK2, USP42, WDR54, WNT10B, YAE1, YBX3, ZC3H10, ZC3H14, ZC3H8, ZFAND2A, ZFP90, ZIC5, ZNF142, ZNF175, ZNF275, ZNF296, ZNF341, ZNF410, ZNF513, ZNF672, ZNF766, ZSCAN25

Down-regulated or lower (149):
- SIDT2 (SID1 transmembrane family member 2)
- CAPN5 (calpain 5)
- GDF15 (growth differentiation factor 15)
- CFAP54 (cilia and flagella associated protein 54)
- GCC1 (GRIP and coiled-coil domain containing 1)
- SLC67A1 (solute carrier family 67 member 1)
- ARHGEF40 (Rho guanine nucleotide exchange factor 40)
- TNFRSF10D (TNF receptor superfamily member 10d)
- PPP1R11 (protein phosphatase 1 regulatory inhibitor subunit 11)
- TAX1BP3 (Tax1 binding protein 3)
- KLHL23 (kelch like family member 23)
- ABHD3 (abhydrolase domain containing 3, phospholipase)
- ADIRF (adipogenesis regulatory factor)
- PLEKHG1 (pleckstrin homology and RhoGEF domain containing G1)
- CDC42EP3 (CDC42 effector protein 3)
- TMOD2 (tropomodulin 2)
- PIP (prolactin induced protein)
- INHBA (inhibin subunit beta A)
- F13A1 (coagulation factor XIII A chain)
- ABTB1 (ankyrin repeat and BTB domain containing 1)
- APOBEC3F (apolipoprotein B mRNA editing enzyme catalytic subunit 3F)
- VAMP8 (vesicle associated membrane protein 8)
- RASA4 (RAS p21 protein activator 4)
- HIVEP3 (HIVEP zinc finger 3)
- TGFB1I1 (transforming growth factor beta 1 induced transcript 1)
- FSTL3 (follistatin like 3)
- MED30 (mediator complex subunit 30)
- UQCRQ (ubiquinol-cytochrome c reductase complex III subunit VII)
- AKTIP (AKT interacting protein)
- ACVR1B (activin A receptor type 1B)
- AZGP1 (alpha-2-glycoprotein 1, zinc-binding)
- SPAG17 (sperm associated antigen 17)
- INAVA (innate immunity activator)
- NMRK1 (nicotinamide riboside kinase 1)
- CDC26 (cell division cycle 26)
- HSH2D (hematopoietic SH2 domain containing)
- TACSTD2 (tumor associated calcium signal transducer 2)
- RELCH (RAB11 binding and LisH domain, coiled-coil and HEAT repeat containing)
- HEXD (hexosaminidase D)
- SPEG (striated muscle enriched protein kinase)
- CLSTN3 (calsyntenin 3)
- SARDH (sarcosine dehydrogenase)
- SPTB (spectrin beta, erythrocytic)
- PCDH1 (protocadherin 1)
- SDR39U1 (short chain dehydrogenase/reductase family 39U member 1)
- ARSD (arylsulfatase D)
- LYSMD1 (LysM domain containing 1)
- XTBD1 (XRN2 binding domain containing 1)
- AP1S2 (adaptor related protein complex 1 subunit sigma 2)
- HECW2 (HECT, C2 and WW domain containing E3 ubiquitin protein ligase 2)
- PSAP (prosaposin)
- FKBP1A (FKBP prolyl isomerase 1A)
- MIB2 (MIB E3 ubiquitin protein ligase 2)
- SLC27A1 (solute carrier family 27 member 1)
- KMT2C (lysine methyltransferase 2C)
- NPHP1 (nephrocystin 1)
- AGAP2 (ArfGAP with GTPase domain, ankyrin repeat and PH domain 2)
- S100A6 (S100 calcium binding protein A6)
- SLC16A6 (solute carrier family 16 member 6)
- STMN2 (stathmin 2)
- LMLN (leishmanolysin like peptidase)
- FGFBP1 (fibroblast growth factor binding protein 1)
- PPP1R15A (protein phosphatase 1 regulatory subunit 15A)
- FBXO44 (F-box protein 44)
- PML (PML nuclear body scaffold)
- GID8 (GID complex subunit 8 homolog)
- TMC6 (transmembrane channel like 6)
- BCL3 (BCL3 transcription coactivator)
- KPNA5 (karyopherin subunit alpha 5)
- KLK7 (kallikrein related peptidase 7)
- DOCK3 (dedicator of cytokinesis 3)
- AKR1C2 (aldo-keto reductase family 1 member C2)
- S100A11 (S100 calcium binding protein A11)
- LARP6 (La ribonucleoprotein 6, translational regulator)
- GRAMD4 (GRAM domain containing 4)
- SUPT3H (SPT3 homolog, SAGA and STAGA complex component)
- ATE1 (arginyltransferase 1)
- KDELR3 (KDEL endoplasmic reticulum protein retention receptor 3)
- ATP9A (ATPase phospholipid transporting 9A)
- EIF4EBP2 (eukaryotic translation initiation factor 4E binding protein 2)
- CD82 (CD82 molecule)
- TNFSF9 (TNF superfamily member 9)
- ABCC3 (ATP binding cassette subfamily C member 3)
- POFUT3 (protein O-fucosyltransferase 3)
- NOTCH3 (notch receptor 3)
- VGF (VGF nerve growth factor inducible)
- LRP10 (LDL receptor related protein 10)
- CPTP (ceramide-1-phosphate transfer protein)
- TMPO (thymopoietin)
- ZNF564 (zinc finger protein 564)
- RAP1B (RAP1B, member of RAS oncogene family)
- TICAM1 (TIR domain containing adaptor molecule 1)
- CYP1A1 (cytochrome P450 family 1 subfamily A member 1)
- GLRX (glutaredoxin)
- AP5S1 (adaptor related protein complex 5 subunit sigma 1)
- CRYM (crystallin mu)
- TANGO2 (transport and golgi organization 2 homolog)
- TNFRSF10B (TNF receptor superfamily member 10b)
- TPM1 (tropomyosin 1)
- SEMA3B (semaphorin 3B)
- SDF2 (stromal cell derived factor 2)
- IKBKG (inhibitor of nuclear factor kappa B kinase regulatory subunit gamma)
- PTRHD1 (peptidyl-tRNA hydrolase domain containing 1)
- FBXL15 (F-box and leucine rich repeat protein 15)
- PGPEP1 (pyroglutamyl-peptidase I)
- SLC35C1 (solute carrier family 35 member C1)
- PSEN1 (presenilin 1)
- SNCG (synuclein gamma)
- ATP5PF (ATP synthase peripheral stalk subunit F6)
- MCTP2 (multiple C2 and transmembrane domain containing 2)
- SLC44A2 (solute carrier family 44 member 2 (CTL2 blood group))
- FHIT (fragile histidine triad diadenosine triphosphatase)
- TSC22D4 (TSC22 domain family member 4)
- TMSB10 (thymosin beta 10)
- KCNN4 (potassium calcium-activated channel subfamily N member 4)
- DNAJB9 (DnaJ heat shock protein family (Hsp40) member B9)
- TMOD1 (tropomodulin 1)
- SLC16A7 (solute carrier family 16 member 7)
- FBXL2 (F-box and leucine rich repeat protein 2)
- KMT2B (lysine methyltransferase 2B)
- HSPA8 (heat shock protein family A (Hsp70) member 8)
- GAB1 (GRB2 associated binding protein 1)
- TMEM208 (transmembrane protein 208)
- CDKN1A (cyclin dependent kinase inhibitor 1A)
- YPEL5 (yippee like 5)
- ARHGAP22 (Rho GTPase activating protein 22)
- BPTF (bromodomain PHD finger transcription factor)
- DENND5A (DENN domain containing 5A)
- BTBD10 (BTB domain containing 10)
- SHFL (shiftless antiviral inhibitor of ribosomal frameshifting)
- ANO8 (anoctamin 8)
- DHRS1 (dehydrogenase/reductase 1)
- PCBD2 (pterin-4 alpha-carbinolamine dehydratase 2)
- SAMD12 (sterile alpha motif domain containing 12)
- ELOVL6 (ELOVL fatty acid elongase 6)
- NR4A2 (nuclear receptor subfamily 4 group A member 2)
- PFKFB4 (6-phosphofructo-2-kinase/fructose-2,6-biphosphatase 4)
- ABCC5 (ATP binding cassette subfamily C member 5)
- IFIT1 (interferon induced protein with tetratricopeptide repeats 1)
- S100A16 (S100 calcium binding protein A16)
- TRIAP1 (TP53 regulated inhibitor of apoptosis 1)
- RALGPS2 (Ral GEF with PH domain and SH3 binding motif 2)
- TLE5 (TLE family member 5, transcriptional modulator)
- TIMM10B (translocase of inner mitochondrial membrane 10B)
- TOMM5 (translocase of outer mitochondrial membrane 5)
- SGSH (N-sulfoglucosamine sulfohydrolase)
- DPY30 (dpy-30 histone methyltransferase complex regulatory subunit)
- MED18 (mediator complex subunit 18)
- CLIC3 (CLIC family member 3)
